Set: CPC006 HT115 6H-bms-536924-11.1
Species: Homo sapiens
Database: Enrichr library LINCS L1000 Chem Pert
Set type: genes differentially expressed after treatment with a drug or compound
Resource: https://clue.io/

Up-regulated or higher (83):
ACOX1, ADAM11, AIRIM, ALDH18A1, ALG12, AMDHD2, ANKRD26, APMAP, APOE, ARID5B, ATP2B1, BMP15, C2CD5, CAV2, CCL17, CDKN2D, CEP76, COPS7B, COPS8, CPNE6, CREG1, CRYZ, CTNNAL1, CYLD, DMWD,
DNMT3L, DR1, DTX2, FASTKD2, FBXO9, GABRB3, GGPS1, HK1, HSPA13, IGHM, ITGA8, ITPR1, JAG2, KAT7, KCND3, KCNK7, KIF3B, KLF9, KLHL35, KRT31, LHCGR, MACROH2A1, MAP2K2, MEIS3P1, MLEC,
MSX1, MTCL1, MTMR7, MVB12B, NBR1, NCR3, NPEPL1, NPRL3, NPY, PKLR, PLP2, PPFIBP2, PPIA, PPP1R14B, PRR14, PSMB10, PSMB5, PTPRF, REEP4, RELB, RPA1, RREB1, RRP1B, SMYD3, SOX11,
SYK, TBXA2R, TM4SF1, UBR7, UNC93B1, WNT7A, WSB2, ZNF768

Down-regulated or lower (45):
AAK1, ABCC6, ABCE1, AGRN, AJAP1, ANKRD36BP2, APOE, ARHGAP35, ASGR1, BCR, BTG3, BZW1, CBFA2T2, CCL19, CCND3, CDC40, CEACAM21, CHCHD7, CHST3, CIZ1, CLDN11, CLTA, CRB1, CYLC1, DCAF6,
DNAH3, DOP1A, DRAP1, EVL, GAPDH, GFI1B, HCG4B, HLA-DMA, HLA-DRA, HSPH1, ICAM3, MELK, NOTCH1, NPC1, NRSN2, NUCB1, RMC1, RNMT, RXYLT1, TGM2
